Organism: Mus musculus
Source: Enrichr library Microbe Perturbations from GEO
Set type: genes differentially expressed after infection
Resource: http://www.ncbi.nlm.nih.gov/geo/

Up-regulated or higher (199):
Lgals3bp, Serpina3g, LOC630855, Nmi, Ms4a4c, Gbp2, Rplp1, Cct2, Psmb8, H3f5, Eif4a1, Rpl23, H2-Q6, Hspa8, Rps3, Irf8, Tgtp1, Cd52, Eif4a2, Rpl10a, Tcp1, Tff1, Rpl13, Ifi30, Uba1,
Usp18, Parp9, Ly6a, AW112010, Evl, Rpl17-ps10, Irgm2, Igkj1, Rps29, Hsp90ab1, Wars1, Ifi209, Rps21, Npm1, Dap, Ifi211, Rpl37rt, Gm10269, Cotl1, H2-D1, Rtp4, Irf1, Ptprc, Ifi205, Psma4,
Irf9, Cd274, Ifi27l2a, Hnrnpa2b1, Pcna, Rpl35a, Gbp6, Ranbp1, Hspe1, Hsp90aa1, Eef1g, Ly86, Slfn1, Rps20, Gm3579, Ms4a1, Erh, Rpl14-ps1, Zup1, Gzmb, Isg15, Trim34a, Atp5mj, Tmsb4x, Gm20559,
Atp5mc3, Ctss, Slc44a2, Ppa1, Gbp8, Rps26, Tmsb10, Lgals9, Chchd2, Rps6-ps2, Rps28, Rpl4, Mndal, Gimap4, Stat1, Rps6-ps4, Trim30a, Rpl7, Prdx1, Trim21, Parp14, Psme1, Mbnl1, Rps24, Rps5,
Dpf2, Ly6c1, Gm8225, Myc, Oas2, Psme2, Bst2, Ube2n, Pnp, Nme2, Gm5805, Ifitm3, Sell, Rpl22, B2m, Rps15, Gbp7, Rnf167, Rpl26, Snx2, Nop10, Rpl35, Tra2b, H2-Q7, Irf7,
Rpl27, Rps12, Psmb10, Oasl2, Btg1, Rpl10, Irgm1, Ifit3, Rpl15, H2-T23, Rps11, Slfn8, Pml, Rpl5, Rpl6, Oas1a, Ifi47, Hspd1, Zbp1, Mif, Rpl9, Hsp90b1, Dnaja1, Ifi203, Ero1a,
Cd74, Rsl1d1, Iigp1, Sub1, Rplp0, Tpt1, Rps7, Eef1a1, Rnf114, Rps3a1, Rpl27a, Ms4a6b, Atp5f1b, Rpl31-ps12, Rpl34, Rpl18, Snx17, Ran, Daxx, Plac8, Igtp, Shisa5, Nol6, Cd83, Rps10,
Hbb-b1, H3f3b, Cxcl9, Rps2, Tuba1b, Tma7, Impdh2, Ltb, Tcl1b3, Ifi35, Plec, Cxcl10, Cbfb, Rps4x, Ubb-ps, Psma7, Rps23, Adar, Samhd1, H3f3a, Psmb9, Ppia, Gzma, Il2rg

Down-regulated or lower (401):
Sash3, Snhg8, H2-Eb1, Aamp, Camp, Tubb5, Mapk3, Smarcd2, Vsir, Cd81, Edc4, Arpc5l, Cd177, Septin9, LOC100503055, Eif3d, Plekha2, Tmed2, Ubc, Ctsd, Slc2a3, Egr1, Rcsd1, Ctsb, Ngp,
Thy1, Gapdh, Coxfa4, Ndufa1, Esd, Cd37, Dok3, Rnf130, Clk3, Lamp1, Pabpn1, Rps25, Hsd17b8, Igkv15-103, Ptp4a2, Ppp1r18, Slc3a2, Mpo, Ets1, Gm11702, Lcn2, Hmgb1, Aip, Morf4l1-ps1, Cdk2ap1,
Hectd1, Igfbp4, Jund, Nsg2, Mmp8, Msrb1, Selenow, Arhgdia, Uba52, Atp6v0e, Ly6d, Prr13, Ndufb8, Tpd52, Man1a, Arhgap45, Cap1, Dusp2, Tgfbi, Uqcrb, Stk10, Nop53, Gsr, Ep400, Brpf1,
Smpdl3a, Gm3150, Rpl19, Cdkn2d, Lpcat1, Clec7a, Grina, Bach2, Creg1, Jak1, 1200015M12Rik, Cfp, S100a9, Rbm39, Lgmn, Mrpl20, Slc40a1, Slc25a3, Calm2, Gm2a, Mrc1, Myo1g, Cox4i1, Rassf5, Fyn,
Ap1m1, Lrp10, Xist, Coro1a, Myl6, Adamdec1, 3930401B19Rik, Nono, Rp9, Slpi, Sf3b1, Msn, Zfp36, Rpl8, Smad4, Prdx5, Cnn2, Scand1, Lyz1, Zfp622, Rplp2, Oaz1, Junb, Pglyrp1, Tnfrsf13c,
Jchain, Fth1, Ctsh, Txnip, Ypel3, Il17ra, Akr1a1, LOC100504949, Rhob, Plbd1, Tmem134, Cr2, Ndufa6, Fxr2, Gm12508, Anxa1, Eif1, Rps8, Macf1, Rpl12, Tprg1l, Ifitm6, Rasa3, Rpl41, Lyz2,
Ndufb11, Iglv1, Il1r2, Ldha, Pias4, Lyl1, Crip1, Cd82, Dock2, Sqstm1, Adgre5, Yeats4, Selplg, Fpr2, Syk, Cnbp, Gpbp1, S100a6, Sun2, Eif4h, Arln, Rps27rt, Sumo2, Ltf, Arpc5,
Anapc5, Cd5l, LOC100044627, Vcam1, H2az2, Cxcr2, H4c3, Rps18-ps6, Cdk9, Rpl38, Cd3d, Capza1, Igkv6-25, Flna, Dusp1, Tnks2, Cd14, Ccl5, Lilrb4a, Reep5, Pdcd4, Cd79b, Iqgap1, Fau, Cpne1,
Rpl24, Dgkz, Tnfaip3, Rpl36, Arpc2, Ppp1r15a, Ifitm2, Pira1, Fkbp8, P4hb, Rabac1, Ccr6, Eif3i, Ybx1, Rnf149, Coro1b, Ptpn18, Chmp1a, S100a13, Gigyf1, Etfb, Myh9, Klra3, Tmx1, Capns1,
Tsc22d3, Ccni, Gnai2, Wfdc21, Alas2, Gpi1, Gm4076, Rpl13a, Cst3, Tnfrsf13b, H2-Aa, Ftl1, Trem3, Srsf5, Prkcq, E430024C06RIK, Cyba, Erdr1x, H2-Ab1, Hcst, Ctbp1, Supt5, Gimap6, Ahsp, Mmp9,
Csf1r, Itm2b, Arrb2, Tyrobp, Apoe, Lst1, Cdc42se2, Ifitm1, S100a8, Fis1, Itgb2, Slbp, Arhgef1, Grn, Gm10709, Gm2710, Cd24a, Snrpe, Fos, Kmt2c, Hnrnpul1, Zfand6, Pkm, Srgn, Tle5,
Ier2, Actg1, Spib, Hp, 1200016E24RIK, Mcl1, Pdia4, Cd79a, Trav9d-3, Rgs2, Uqcrh, Uimc1, Sars1, Pfn1, Rgs14, Ppib, Gabarap, B4galt1, Ripor2, Atp1b3, Rnf187, Laptm5, C1qb, Rsrp1, Lsp1,
Itm2c, Micos10, Tuba4a, Ccl6, Btg2, Gpx1, Gm6402, Atp2a3, Scd1, Cfl1, Zfp36l2, Snrnp70, Ctse, Grk2, Npc2, S100a11, Cyrib, Pabpc1, Ppm1m, LOC433053, Myo9b, Cdk2ap2, Bptf, Use1, Cytip,
Nfkbia, Eif4b, Mrfap1, Tkt, Hexa, Eif3f, Ptk2b, Rpsa, Igkv8-30, Rxrb, Rbm3, Saraf, Hba-a2, Ucp2, Blk, Alox5ap, Csf3r, Gm10268, Actr3, Gm16374, Crlf3, Ccnl1, Gpx4, Gpsm3, Gm12481,
Rhog, Gm5879, Smim14, Eno1b, Pygl, Rap1b, Luc7l2, Hnrnpd, Gm5526, C1qa, Vps4b, Limd2, Cd44, Ankrd13a, Il1b, Rpl11, Gnb2, Cd19, Ndufs2, Dazap2, Fam107b, Itgb7, Sptan1, Cxcl2, Cxcr4,
Ighm, Cirbp, Arhgdib, Mknk2, BC094435, Actr2, Emp3, Eef2, Igh-VJ558, Lrg1, C1qc, Rack1, Flot1, Rpl37a, Atf4, Vamp8, Mfng, Lgals3, Ubl3, Was, Fxyd5, Gm12191, Eif4g2, Selenop, Fbxl20,
Ablim1

Set: Plasmodium chabaudi_mouse_white blood cells (WBCs) from spleen_GDS2524_microbe:182
Study: GDS2524
